Gene set: Perturb_17201_OE_GATA3|JUN_SRP188712
Species: Homo sapiens
Database: Harmonizome dataset PerturbAtlas Signatures of Differentially Expressed Genes for Gene Perturbations
Description: OE perturbation targeting GATA3. JUN in T47D cell line (Study accession: SRP188712) (PerturbAtlas)
Set type: gene perturbation
Association: gene-gene perturbation associations by differential expression of gene A following perturbation of gene B
Measurement: gene expression by RNA-seq

Increased expression (100):
- UBN1 (ubinuclein 1)
- UQCC6 (ubiquinol-cytochrome c reductase complex assembly factor 6)
- ANGPTL6 (angiopoietin like 6)
- MRNIP (MRN complex interacting protein)
- TMEM184A (transmembrane protein 184A)
- CXCR5 (C-X-C motif chemokine receptor 5)
- TLDC2 (TBC/LysM-associated domain containing 2)
- WDR86 (WD repeat domain 86)
- CYREN (cell cycle regulator of NHEJ)
- TSNAXIP1 (translin associated factor X interacting protein 1)
- THAP11 (THAP domain containing 11)
- ABI2 (abl interactor 2)
- ACO1 (aconitase 1)
- AP1G2 (adaptor related protein complex 1 subunit gamma 2)
- BEST1 (bestrophin 1)
- GNAQ (G protein subunit alpha q)
- GPR137 (G protein-coupled receptor 137)
- SUN2 (Sad1 and UNC84 domain containing 2)
- RIC8A (RIC8 guanine nucleotide exchange factor A)
- CDH13 (cadherin 13)
- RRBP1 (ribosome binding protein 1)
- GPR39 (G protein-coupled receptor 39)
- SLC7A6OS (solute carrier family 7 member 6 opposite strand)
- RFC5 (replication factor C subunit 5)
- PSMG4 (proteasome assembly chaperone 4)
- GPR132 (G protein-coupled receptor 132)
- JUN (Jun proto-oncogene, AP-1 transcription factor subunit)
- TRRAP (transformation/transcription domain associated protein)
- GLS (glutaminase)
- NKIRAS1 (NFKB inhibitor interacting Ras like 1)
- COG5 (component of oligomeric golgi complex 5)
- MARS1 (methionyl-tRNA synthetase 1)
- PAQR3 (progestin and adipoQ receptor family member 3)
- CLVS1 (clavesin 1)
- IFIH1 (interferon induced with helicase C domain 1)
- MYCBP (MYC binding protein)
- RPS27A (ribosomal protein S27a)
- OGFR (opioid growth factor receptor)
- PARP9 (poly(ADP-ribose) polymerase family member 9)
- BUD23 (BUD23 rRNA methyltransferase and ribosome maturation factor)
- CTNS (cystinosin, lysosomal cystine transporter)
- PERM1 (PPARGC1 and ESRR induced regulator, muscle 1)
- TRIM31 (tripartite motif containing 31)
- TRABD2A (TraB domain containing 2A)
- TPBG (trophoblast glycoprotein)
- NANS (N-acetylneuraminate synthase)
- ACOT13 (acyl-CoA thioesterase 13)
- HEATR1 (HEAT repeat containing 1)
- CAST (calpastatin)
- LOXL3 (lysyl oxidase like 3)
- SLC9A3 (solute carrier family 9 member A3)
- RMC1 (regulator of MON1-CCZ1)
- RHOC (ras homolog family member C)
- MIEN1 (migration and invasion enhancer 1)
- PAXIP1 (PAX interacting protein 1)
- XRRA1 (X-ray radiation resistance associated 1)
- TCP11L1 (t-complex 11 like 1)
- EMC9 (ER membrane protein complex subunit 9)
- TTC6 (tetratricopeptide repeat domain 6)
- NDUFS1 (NADH:ubiquinone oxidoreductase core subunit S1)
- BRI3 (brain protein I3)
- TRIM56 (tripartite motif containing 56)
- IFIT2 (interferon induced protein with tetratricopeptide repeats 2)
- THRA (thyroid hormone receptor alpha)
- TAP1 (transporter 1, ATP binding cassette subfamily B member)
- EPHA1 (EPH receptor A1)
- PARP14 (poly(ADP-ribose) polymerase family member 14)
- KRT80 (keratin 80)
- OTUD7B (OTU deubiquitinase 7B)
- SLC25A36 (solute carrier family 25 member 36)
- UPK2 (uroplakin 2)
- NUP62 (nucleoporin 62)
- SAMHD1 (SAM and HD domain containing deoxynucleoside triphosphate triphosphohydrolase 1)
- PLEKHA4 (pleckstrin homology domain containing A4)
- MYBBP1A (MYB binding protein 1a)
- LAMTOR4 (late endosomal/lysosomal adaptor, MAPK and MTOR activator 4)
- AFG3L2 (AFG3 like matrix AAA peptidase subunit 2)
- KRTAP5-8 (keratin associated protein 5-8)
- SPAG1 (sperm associated antigen 1)
- IFIT1 (interferon induced protein with tetratricopeptide repeats 1)
- IKBKG (inhibitor of nuclear factor kappa B kinase regulatory subunit gamma)
- PARP8 (poly(ADP-ribose) polymerase family member 8)
- SREBF1 (sterol regulatory element binding transcription factor 1)
- PKM (pyruvate kinase M1/2)
- TAF1C (TATA-box binding protein associated factor, RNA polymerase I subunit C)
- MROH8 (maestro heat like repeat family member 8)
- C1orf54 (chromosome 1 open reading frame 54)
- PPP1R14B (protein phosphatase 1 regulatory inhibitor subunit 14B)
- RAB43 (RAB43, member RAS oncogene family)
- EIF2AK2 (eukaryotic translation initiation factor 2 alpha kinase 2)
- ADAM9 (ADAM metallopeptidase domain 9)
- DSP (desmoplakin)
- IL16 (interleukin 16)
- SDC4 (syndecan 4)
- ERAP1 (endoplasmic reticulum aminopeptidase 1)
- USF3 (upstream transcription factor family member 3)
- FSIP1 (fibrous sheath interacting protein 1)
- TMEM132A (transmembrane protein 132A)
- RSPH9 (radial spoke head component 9)
- IFIT5 (interferon induced protein with tetratricopeptide repeats 5)

Decreased expression (100):
- MMACHC (metabolism of cobalamin associated C)
- BBIP1 (BBSome interacting protein 1)
- LRRC75A (leucine rich repeat containing 75A)
- VPS4A (vacuolar protein sorting 4 homolog A)
- FAM120AOS (family with sequence similarity 120 member A opposite strand)
- GRIN1 (glutamate ionotropic receptor NMDA type subunit 1)
- ZNHIT2 (zinc finger HIT-type containing 2)
- ZFYVE16 (zinc finger FYVE-type containing 16)
- ARG2 (arginase 2)
- TAPBP (TAP binding protein)
- PAH (phenylalanine hydroxylase)
- ATG10 (autophagy related 10)
- CFAP126 (cilia and flagella associated protein 126)
- ZNF497 (zinc finger protein 497)
- SPSB3 (splA/ryanodine receptor domain and SOCS box containing 3)
- FOXH1 (forkhead box H1)
- TMPRSS4 (transmembrane serine protease 4)
- RABL6 (RAB, member RAS oncogene family like 6)
- CLCC1 (chloride channel CLIC like 1)
- TRIM59 (tripartite motif containing 59)
- ENTPD1 (ectonucleoside triphosphate diphosphohydrolase 1)
- EIF4B (eukaryotic translation initiation factor 4B)
- ZBTB45 (zinc finger and BTB domain containing 45)
- STK24 (serine/threonine kinase 24)
- IL18BP (interleukin 18 binding protein)
- ACBD6 (acyl-CoA binding domain containing 6)
- ITFG2 (integrin alpha FG-GAP repeat containing 2)
- HDDC2 (HD domain containing 2)
- AJM1 (apical junction component 1 homolog)
- LOC122455342 (testis-specific serine/proline-rich protein)
- USP3 (ubiquitin specific peptidase 3)
- RCC1L (RCC1 like)
- ADCY3 (adenylate cyclase 3)
- GOLM1 (golgi membrane protein 1)
- TSPAN31 (tetraspanin 31)
- EME1 (essential meiotic structure-specific endonuclease 1)
- PEX10 (peroxisomal biogenesis factor 10)
- SGCE (sarcoglycan epsilon)
- TMEM263 (transmembrane protein 263)
- TOB1 (transducer of ERBB2, 1)
- MRPS34 (mitochondrial ribosomal protein S34)
- IL24 (interleukin 24)
- EMG1 (EMG1 N1-specific pseudouridine methyltransferase)
- MAP3K15 (mitogen-activated protein kinase kinase kinase 15)
- TCP1 (t-complex 1)
- TNS2 (tensin 2)
- MLX (MAX dimerization protein MLX)
- LRTOMT (leucine rich transmembrane and O-methyltransferase domain containing)
- FCMR (Fc mu receptor)
- KMT2E (lysine methyltransferase 2E (inactive))
- BBOF1 (basal body orientation factor 1)
- GNA12 (G protein subunit alpha 12)
- LRRC24 (leucine rich repeat containing 24)
- SLC25A26 (solute carrier family 25 member 26)
- BCAS3 (BCAS3 microtubule associated cell migration factor)
- POLG (DNA polymerase gamma, catalytic subunit)
- SRPX2 (sushi repeat containing protein X-linked 2)
- PROB1 (proline rich basic protein 1)
- TRIM14 (tripartite motif containing 14)
- RABGEF1 (RAB guanine nucleotide exchange factor 1)
- LMTK1 (lemur tail kinase 1)
- C12orf60 (chromosome 12 open reading frame 60)
- PRSS23 (serine protease 23)
- MED31 (mediator complex subunit 31)
- SAMD14 (sterile alpha motif domain containing 14)
- PPM1E (protein phosphatase, Mg2+/Mn2+ dependent 1E)
- BCL7A (BAF chromatin remodeling complex subunit BCL7A)
- VIM (vimentin)
- SARNP (SAP domain containing ribonucleoprotein)
- CD37 (CD37 molecule)
- HBP1 (HMG-box transcription factor 1)
- TSEN54 (tRNA splicing endonuclease subunit 54)
- TMEM140 (transmembrane protein 140)
- RAD9A (RAD9 checkpoint clamp component A)
- PIGH (phosphatidylinositol glycan anchor biosynthesis class H)
- SLC35F4 (solute carrier family 35 member F4)
- ZBTB46 (zinc finger and BTB domain containing 46)
- MAFK (MAF bZIP transcription factor K)
- ASCL1 (achaete-scute family bHLH transcription factor 1)
- RHOF (ras homolog family member F, filopodia associated)
- WDR33 (WD repeat domain 33)
- FANCD2OS (FANCD2 opposite strand)
- COX15 (cytochrome c oxidase assembly factor COX15)
- GNAT2 (G protein subunit alpha transducin 2)
- COX11 (cytochrome c oxidase copper chaperone COX11)
- JTB (jumping translocation breakpoint)
- KLLN (killin, p53 regulated DNA replication inhibitor)
- PMCH (pro-melanin concentrating hormone)
- MPI (mannose phosphate isomerase)
- HGS (hepatocyte growth factor-regulated tyrosine kinase substrate)
- STAB1 (stabilin 1)
- CCNK (cyclin K)
- RECQL4 (RecQ like helicase 4)
- PPP2R3B (protein phosphatase 2 regulatory subunit B''beta)
- FAM184B (family with sequence similarity 184 member B)
- PLLP (plasmolipin)
- PKMYT1 (protein kinase, membrane associated tyrosine/threonine 1)
- RAB23 (RAB23, member RAS oncogene family)
- ADAMTS6 (ADAM metallopeptidase with thrombospondin type 1 motif 6)
- CIBAR1 (CBY1 interacting BAR domain containing 1)
